Organism: Homo sapiens
Source: Enrichr library HDSigDB Human 2021
Set type: gene signatures collected for Huntington's disease research
Resource: https://www.hdinhd.org/

Genes (261):
ABCC2 ACAN ACAT2 ACE2 ACOT12 ACVR1C ADGRF5 ADGRG2 ADRA2A ADRA2C AEN ALX4 ANKRD2 AOC3 APOC1 AQP3 ARHGEF16 ATF3 AURKC BAMBI BHLHE40 BORCS8-MEF2B BTLA C4A C4B
C4B_2 C7 CA2 CACNA1H CARD10 CASS4 CAVIN3 CCDC27 CCL25 CD1D CD200R1 CD200R1L CELA2A CELA2B CENPA CFHR1 CFHR2 CHRNA6 CLCN1 CLCN6 CLEC14A CLEC3B CLEC4A CNN1 COL8A2
COLEC11 CRLF1 CSF3 CTCFL CTRB1 CTRB2 CUX2 CXCR1 CYP26C1 DEPP1 DHCR7 DKK4 DNAH12 DNALI1 DPT DRC11L DUSP2 DYSF EFHD1 EFNA1 EMID1 FABP3 FADS1 FADS2 FAM209A
FAM209B FDPS FOXA3 FOXD2 FOXS1 FZD10 FZD10-AS1 G0S2 GAL3ST1 GALNT17 GCM1 GDF15 GDNF GJC2 GJD4 GPR132 GPR152 GPR157 GRHL3 GSC GZMM HAND1 HEATR4 HEY2 HEYL
HGD HMMR HOXB2 HOXB3 HOXB4 HOXB5 HOXB6 HOXB7 HOXB8 HOXB9 HOXC10 HOXC11 HOXC13 HOXC4 HOXC6 HOXC8 HOXC9 HOXD1 HPD HSD17B3 ICAM1 ICAM2 IFI27 IFI27L1 IFI27L2
IFITM1 IFITM10 IFITM3 IGFALS IGFBP7 IL17C INSIG1 IRGC IRS4 ISG20 ISL2 ITIH5 KCNE5 KCNG3 KCNJ14 KRT19 LBX2 LDHC LDLR LGI3 LIPG LPAR5 LSMEM1 LXN MAJIN
MARCO MCM10 MEF2B MFNG MFSD2A MIR1224 MISP MSRA MVD MYL9 MYOCD NAALADL1 NFATC2 NKX2-6 NMB NPC1L1 NPTX2 NR1H3 NSUN7 NTRK2 OPRL1 OR2K2 ORC1 OSBPL10 OSCAR
OSM P3H2 PAX3 PDE9A PDK4 PGF PITX3 PLAC8L1 PLD6 PPP1R14A PPP1R36 PROKR2 PYY PYY3 RARRES1 RARRES2 RELB RFX8 RNF183 SBSN SCD SERPINE1 SERPINF2 SFRP4 SIGLEC1
SIGLEC24P SIGLECL1 SIM2 SKAP1 SLC2A9 SLC37A1 SLC6A12 SLC6A13 SLCO1C1 SMIM24 SOX2 SP9 SREBF1 SRL SSTR2 STX11 SURF1 SUSD5 SYCE2 SYCE3 SYNDIG1L TAC3 TCAP TDRD9 TEC
TEKT1 TFB2M TFPI2 TFRC TGM1 TINAGL1 TMEM269 TMEM37 TMEM81 TMEM87A TMIGD3 TMT1B TNFRSF10A TNFRSF10B TNFRSF10C TNFRSF10D TNFSF9 TNNC2 TNXA TNXB TOP2A TPTE TPTE2 TRIM47 TRPC6
TXNDC5 TXNIP UCN2 ULBP1 ULBP2 ULBP3 UNC119B USHBP1 ZBTB7C ZP3 ZSCAN10

Gene list: Down-regulated Genes In HD Vs Control Fibroblast-Derived Neurons GSE84013
Study: GSE84013
